CPC005 PC3 24H-BRD-A82238138 (budesonide)-10.0
Homo sapiens, Enrichr library LINCS L1000 Chem Pert

Set type: genes differentially expressed after treatment with a drug or compound
Resource: https://clue.io/

Up-regulated or higher (9):
- ADH5 (alcohol dehydrogenase 5 (class III), chi polypeptide)
- ASB4 (ankyrin repeat and SOCS box containing 4)
- BAG3 (BAG cochaperone 3)
- BEND5 (BEN domain containing 5)
- CEP85 (centrosomal protein 85)
- CHI3L1 (chitinase 3 like 1)
- CLCNKB (chloride voltage-gated channel Kb)
- CTSE (cathepsin E)
- DPF2 (double PHD fingers 2)

Down-regulated or lower (16):
- ATF1 (activating transcription factor 1)
- ATP2B2 (ATPase plasma membrane Ca2+ transporting 2)
- CCND1 (cyclin D1)
- CNMD (chondromodulin)
- CYLD (CYLD lysine 63 deubiquitinase)
- GAR1 (GAR1 ribonucleoprotein)
- HFE (homeostatic iron regulator)
- HNRNPH3 (heterogeneous nuclear ribonucleoprotein H3)
- IL27RA (interleukin 27 receptor subunit alpha)
- KATNA1 (katanin catalytic subunit A1)
- KDR (kinase insert domain receptor)
- KIF18B (kinesin family member 18B)
- OGT (O-linked N-acetylglucosamine (GlcNAc) transferase)
- PRPF18 (pre-mRNA processing factor 18)
- PTMA (prothymosin alpha)
- RAE1 (ribonucleic acid export 1)
